Organism: Mus musculus
Source: Enrichr library Gene Perturbations from GEO
Set type: genes differentially expressed after knockdown, knockout, mutation or overexpression of the named gene
Resource: http://www.ncbi.nlm.nih.gov/geo/

Up-regulated or higher (393):
Aars1, Aco2, Actb, Acvr2b, Ahcyl1, Ahr, Alad, Aldh1a1, Aldoc, Mak, Alpl, Ankrd10, Anxa5, Ap4s1, Hap1, App, Arf1, Arhgdia, Arih1, Arl6, Arl6ip1, Arl6ip5, Atf4, Atp1a1, Atp1b3,
Atp6v0b, Atp6v0e2, Atp6v1g1, Atp9a, AU040320, B2m, B4galt1, Banf1, Basp1, BC004004, BC017643, BC026585, BC094435, Bcat1, Bdkrb1, Bmi1, Btg2, C1qa, C4a, Cacna2d3, Casp7, Ccnl2, Cd151, Cd24a, Cd63,
Cd9, Cdk16, Cdk2ap2, Cdkn2c, Cebpd, Celf4, Cfap68, Chaf1b, Chd7, Clgn, Clmb, Clp1, Clu, Cnn3, Cog6, Commd9, Copa, Copb2, Cox6a1, Cp, Cpsf7, Creb3l1, Cry2, Cryba1, Crybb2,
Crygb, Crygc, Crygd, Cryge, Crygs, Cst3, Cstpp1, Ctbp2, Ctnnd2, Ctsd, D18ERTD232E, D1Ertd259e, Dbi, Dbnl, Dct, Ddx3y, Degs1, Dhrsx, Dkk3, Dnaja1, Dock9, Dpcd, Dpm2, Dpp6, Drd4,
Dvl1, Dync1i1, Edn2, Eef1a1, Eef1d, Efna3, Eif2s3y, Eif4a2, Emp3, Entpd4, Epb41l2, Epc1, Ephb2, Epn1, Exosc5, Fabp5, Fbln1, Fdft1, Flcn, Fosb, Ftl1-ps2, Fxyd1, Gaa, Galr3, Ganab,
Gas1, Gdi1, Ghitm, Gja1, Glrx3, Gltp, Glul, Gm10845, Gm11353, Gm11847, GM19558, Gm4983, Gm7426, Gm9222, Gnai2, Gnai3, Gnb3, Gng5, Gpam, Gpr12, Gps1, Gpx3, Grin2c, Gsk3a, Gstm1,
Gstm2, H2-D1, H2-Q7, H2-T18, H2ac6, H2bc4, H3c14, H3f3a, H3f3b, Hba-a2, Hbb-b2, Herpud1, Hgs, Hif1a, Hmgn1, Hnf1a, Hnrnph1, Hpcal1, Hsd17b12, Hspa5, Htra2, Ifitm3, Igdcc3, Igfbp2, Iglc1,
Il27ra, Immt, Inpp4a, Ins1, Itm2c, Ivns1abp, Jmjd6, Junb, Jund, Kcnb1, Kcnma1, Kif1a, Lamtor5, Laptm4a, Ldb1, Ldha, Lgals1, Lgalsl, Lgmn, Limk1, Llgl1, Llgl2, Lmo1, LOC674800, Lsm14a,
Ly6a, Ly6c1, Lypla2, Macroh2a1, Map2, Mcrip1, Med22, Med27, Mef2d, Mest, Mfge8, Mip, Mir686, Mlx, Mpc2, Mpp7, Mrpl18, Mrpl23, Mt1, Mt2, Psap, Myo10, Mypop, Naa60, Ndufa7,
Ndufb5, Nedd4, Neurod1, Nherf1, Nisch, Nit1, Nomo1, Nrbp1, Nudcd3, Nupr1, Ola1, Opn1mw, Or13j1, Pax4, Pax6, Pcbp4, Pcdha12, Pcid2, Pcolce, Pdhb, Pdpn, Per3, Pex14, Pgk1, Phxr5,
Pkig, Plk2, Plk3, Plp2, Pmel, Ppp4c, Prdx1, Prelid1, Prkacb, Psma2, Psma3, Psma6, Psmd4, Psmd8, Psmd9, Ptgds, Ptma, Ptms, Ptp4a3, Ptprcap, Ptprn, Pura, Rab10, Rab18, Rapsn,
Rbfox2, Rbm17, Rbm42, Rela, Retreg2, Rhoc, Rnasek, Rnaset2a, Rnf167, Rnf26, Rpl10, Rpl13, Rpl18, Rpl22l1, Rpl3, Rpl32, Rpl34, Rpl41, Rpl5, Rpl6, Rplp0, Rplp1, Rps16-ps2, Rps2, Rps27a,
Rps7, Rraga, Rs1, Rsph1, Rtn3, Rxrb, S100a14, S100a6, S1pr3, Sar1a, Scamp1, Sec16a, Senp3, Septin9, Serinc3, Serpina3n, Sf3a2, Sf3b3, Sft2d1, Sgk1, Sgta, Sh3gl1, Shmt2, Slc30a3, Slc3a2,
Slc6a13, Slc9a1, Smap2, Snap91, Snrp1c-ps2, Snrpb, Snrpd2, Snrpe, Snx10, Snx6, Sparc, Spats2, Spg21, Spop, Sprr2b, Sprr2e, Sprr2i, Sprr2j-ps, Srst, Ssbp2, Stat3, Stat5a, Stom, Strap, Stx12,
Surf4, Syt1, Tagln2, Tax1bp1, Timm13, Timp3, Tle5, Tln1, Tmem176b, Tmsb4x, Tmx2, Tnpo1, Tnpo2, Tpd52, Tpgs2, Tpp1, Tradd, Trdv2-2, Trp53-ps, Trpc4ap, Trpm1, Tsc22d4, Tspan13, Tspo, Tspyl4,
Ttr, Txnl4a, U2af2, Ubl3, Ubl5, Uimc1, Unc119b, Unc93b1, Uqcrc1, Wbp1, Xlr3b, Ybx1, Zfand6, Zfp292, Zfp94, Zkscan14, Zkscan3, Zmynd11

Down-regulated or lower (207):
1810009A15Rik, 2610042L04Rik, 4833439L19Rik, 6430706D22Rik, Abca2, Abca4, Actg1, Actr3, Agap1, Aldoa, Amfr, Amy1, Apoe, Arglu1, Arl2bp, Atox1, Atp5c1-ps, Atp5f1c, Atp5pf, Atp6v0d1, Atp6v1c1, Ca14, Cadm1, Calb2, Calm1,
Cask, Ccng2, Cdc42se2, Cdr2, Cfl1, Chchd3, Chgb, Chtop, Cirbp, Cited2, Clk1, Cnot1, Cox6c, Cox7a2, Cox7c, Dbp, Dctn1, Ddit4, Ddx17, Dynlt1a, Rho, Eef2, Eid1, Eif2s3x, Eif3c,
Eml5, Eno1b, Eno2, Epb41, Erdr1x, Fam3c, Fth1, Fto, Rufy3, Gapdh, Glo1, Gm15772, Gnat1, Gnb1, Golga4, Grcc10, Guca1a, Hba-a1, Hbb-b1, Hdac1, Herc1, Hmgn2-ps1, Hprt1, Hsp90aa1, Hspa8,
Igsf8, Itpk1, Kdm6a, Laptm4b, Las1l, Ly6h, Map4, Mapre3, Marcks, Marveld1, Mat2a, Meg3, Pfn2, Mrpl34, Nars1, Ndfip1, Ndufs5, Neurod4, Nipsnap2, Nlk, Nop10, Nucleolin, Ociad1, Otud7b, Pacsin1,
Palm, Pcbp2, Pcnp, Pdc, Pdcd4, Pde6b, Pde6g, Pfkp, Pgam1, Pgrmc1, Phpt1, Phyh, Pisd, Pitpnm1, Pla2g12a, Plekhb2, Pom121, Pomp, Ppef2, Ppia, Ppp2r2b, Prepl, Prkar1a, Prnp, Prph2,
Ptov1, Ptp4a2, Rad21, Ranbp3, Rbm3, Rcvrn, Reep6, Rgs8, Rlbp1, Rnf10, Sag, Rpl10a, Rpl23a, Rpl37, Rpl7, Rpl8, Rps10, Rps15a, Rps24, Rps6, Rps6ka2, Rsrp1, Rtn1, Rtn4, Sdhb,
Sdhc, Serpini1, Sesn1, Sipa1l2, Sirt2, Slc22a17, Slc25a4, Slc6a1, Slc6a6, Snap25, Snhg11, Snhg6, Snrk, Snu13, Sptan1, Srebf1, Srsf5, Ssu72, Stard10, Stmn1, Sumo1, Supt6, Tagln3, Me1, Thy1,
Timm23, Timm44, Tmem165, Tmem229b, Tmsb10, Tnfaip3, Tpi1, Tpt1, Trafd1, Trp53inp2, Tsc22d1, Tspan7, Tuba1a, Tuba1c, Tubb3, Tulp1, Uba2, Ubb, Ubc, Ube2i, Uchl1, Unc119, Uqcrq, Usp33, Vopp1,
Wdr6, Xist, Xpr1, Ypel3, Ywhaq, Zfp385a, Zfp740

Gene list: Rp1 KO mouse GSE128 sample 1778
Study: GSE128
